Set: PAPSS1
Species: Homo sapiens
Database: Enrichr library LINCS L1000 CRISPR KO Consensus Sigs
Set type: genes differentially expressed after knockdown, knockout, mutation or overexpression of the named gene
Resource: https://maayanlab.cloud/sigcom-lincs/#/Download

Up-regulated or higher (247):
ETS2, PI3, RPIA, ITSN1, KLK6, NACC2, ATP2A2, SLC16A1, MUC16, MOCOS, JRKL, CLIP1, RAB11FIP1, CXCL10, EGLN1, EHF, KRT17, SYNM, CLIC5, CRISP3, HOXA5, DDX21, RARRES1, KRT13, FMO2,
FERMT1, AKAP12, NR2F1, TRIM29, CILP, LAIR1, KRT23, S100A2, GRB7, PODXL, PAPSS2, SIRPA, PDP1, CCN2, IGF2BP3, MYOF, SLC25A37, COL3A1, LAPTM4B, MMP12, FGFBP1, EDEM3, DPYSL3, KRT5, BHLHE41,
SNAI2, SCARB2, EMX2, ADCY7, ZMIZ1, WWC1, GABRP, IGFBP6, HEATR1, SERPINB1, HLX, COL5A1, ALDH5A1, MN1, UCHL5, SPIN1, PLPP2, AHNAK, SPRR1B, TAGLN, PKP2, MSLN, KCNJ2, KRT6A, TFAP2C,
PRKDC, S100A8, PSCA, ZNF395, RDX, MAGEA6, DHRS3, SERPINB5, MPO, ALDH1A3, UBA6, DLK1, TLR4, GASK1B, F2RL1, PRKCA, TRAM1, SERPINB3, UPK1B, ENC1, CXCL11, FBN1, SERPINB4, IFI16, CYP4B1,
GAB2, BPI, HTRA1, HACD3, IGF2BP2, ZNF217, CALD1, COL10A1, ALOX5AP, KLK7, ANO1, KCTD12, GBP2, RRAGD, NDC1, CAV2, USP6NL, KLK13, GATA6, KCNN4, IRS2, ADORA2B, PJA2, KLF5, UBE2L6,
PTX3, KRT14, KLK8, ADM, PRRX1, TCN1, NRP1, ADAM10, CCNB1, EMP1, TSPAN8, ASAP1, PRTN3, ZNF185, S100A12, SFRP4, AZIN1, PLK2, CDH11, TOR4A, LOXL2, GNAQ, SPRR3, ALCAM, ME2,
TMOD3, CD14, S100A7, KLF2, SMARCC1, CBFB, DLD, APOL6, HIPK1, B4GALT4, KLK11, KLK10, ANXA3, MYB, TPM2, CAST, TWIST1, TMPRSS11D, TRIB2, CCDC6, DNAJB6, WT1, MEIS1, STAR, ABLIM1,
WLS, GBP1, DEFA4, DPYD, WWTR1, PRNP, CLTB, ID4, PDZD2, FOXN3, DPYSL2, EXOC5, CHST15, EPHA2, NUDT21, GAS1, SHB, AHNAK2, PHLDA1, PALMD, CSDE1, KIF14, GPRC5A, CEACAM6, AXL,
PEG3, FABP4, B4GALT5, S100A9, IL1RN, ELANE, AHCYL1, LYPD1, SLC9A6, CSTA, ITGB2, MAOB, ST6GALNAC5, RIPK4, SET, SST, RGL1, CLEC2B, CNN3, PDE4B, LCN2, MEIS2, PPP1R3C, DKK1, S100P,
MARCKS, MUC4, DOK5, PLAT, CANX, BIK, SMC1A, ZFPM2, PXDN, ALDH7A1, RGS4, AEBP1, HIPK3, MAGEA3, SVIL, SERPINB2, SLPI, IVNS1ABP, ITGA6, CEP55, RPS6KA2, DSG3

Down-regulated or lower (242):
ABAT, ABCB1, ACKR3, ACOX2, ADCY1, ADGRF5, ADK, AGR2, AGTR1, AKR1C1, AKR1C2, AKR1C3, ALDH2, ANXA6, AOC1, AP2S1, APMAP, ARG2, ARID5A, ASL, ASMTL, ASPSCR1, ATOX1, ATP5F1E, ATP8A1,
AURKAIP1, BCAS1, BCHE, BCL7B, BPHL, BRD4, BUD31, C2CD5, C4BPA, CACNA1D, CADM1, CANT1, CCL19, CCNB1IP1, CCNG2, CCR7, CD151, CD320, CDC42, CHI3L2, CHN2, CKB, CLDN5, CLEC3B, CLIC2,
COBLL1, COL4A3, COL9A3, COMMD8, COPE, COX5B, CRIP1, CRYL1, CRYM, CST3, CTH, CTSC, CXCL14, CXCL2, CYB5A, CYBA, CYFIP2, DACH1, DBI, DCPS, DDX3Y, DEGS1, DEPTOR, DHDDS, DIO1,
DMTF1, DNAJC12, DNPEP, DUSP2, DUSP3, DYNLT3, ECE1, EFNA1, EIF1AY, EIF4E2, ELOVL4, ENO1, ERP29, ETNK1, EVL, FABP1, FAM162A, FKBP11, FUCA1, GAK, GAPDH, GLB1, GNAS, GORASP2, GPX3,
GRB14, GRIA2, GRIK2, GRN, GSTM3, GSTT1, HEBP1, HGD, HLA-DRA, HTATIP2, IFI30, IFI6, IFT20, IGFBP5, IL17RB, IL6, IRF7, ISG15, KCNJ16, KCNN2, KDM5D, KYNU, LBH, LEFTY1, LMO3,
LRRN3, LUM, LY75, LYRM4, MAEA, MAOA, MAP2K6, MGP, MICU2, MPG, MRPL57, MT1E, MT1F, MT1G, MT1H, MT1HL1, MT1M, MXD4, NAPA, NARF, NBEA, NDUFB11, NEDD9, NEFH, NEU1,
NKX2-1, NPIPB3, NPY1R, NR2F6, NSUN5, P2RY14, PAFAH1B3, PCP4, PDCD10, PDCD4, PDE4D, PFN1, PGLS, PIN1, PINK1, PKIG, PLPP1, PLPPR1, POLR1D, POLR2L, POMP, PON2, PPP1CA, PRKCZ, PWP1,
QPCT, RABAC1, RABEP2, RALY, RETREG1, RGS16, RGS3, RHOB, RNF128, RNF167, RPS27L, RPS4Y1, RPS5, RSRP1, RTN2, S100A11, S100A13, S100A4, S100B, SALL1, SCAND1, SCG3, SCUBE2, SDF4, SELENBP1,
SELENOP, SEMA4C, SERF2, SERPINI1, SEZ6L2, SH3GL2, SLC1A1, SLC25A13, SLC3A1, SLC4A4, SLC67A1, SMPDL3A, SNAP25, SNCA, SORBS2, SPTSSA, ST18, STAMBP, SYNGR2, TCIM, TECR, TENM1, TGFBI, THSD7A, TMSB15A,
TNC, TNFRSF11B, TNIP1, TRAF4, TRIM2, TSPAN13, TUBB2A, TXNDC9, UBL3, UGP2, VAMP8, VEGFA, XYLT1, YIF1A, ZIC1, ZMYM2, ZNHIT1
